Gene list: CPC020 MCF7 24H-BRD-K06666320-10.0
Species: Homo sapiens
Database: Enrichr library LINCS L1000 Chem Pert
Set type: genes differentially expressed after treatment with a drug or compound
Resource: https://clue.io/

Up-regulated or higher (195):
P4HA2 CYP39A1 GJD2 WSB2 LOX LDLRAP1 NPM3 PTPRC KLHL27 ARID5B RPA1 ABI3BP ACAA2 APOBEC3A ACOX1 NALF2 IL22RA1 ARHGAP35 PTMA ATP1B2 TNFAIP8 SYNE2 AKR1B1 PYY HEXB
ABI2 QPCTL EDEM3 GSAP OR2J3 PRY NCR3 LMX1B KDM4A H2BC4 LMO4 PGGT1B NRXN2 UBQLN2 CLEC10A LHCGR FAM234B TAF1A HSPA13 AHCYL2 KIF18B TEAD3 ABCF1 BCL7C C1orf116
DDX28 LAG3 SEC63 OCEL1 PRPH COPZ1 PRDM9 GABRB3 STAC PTPN22 HUNK MAB21L1 ULK2 PRDM5 APOA1 COPS8 RTN3 ANGPT2 HTR5A PPIA TNFRSF25 KAT7 ATP6V0A1 ARSD NPM1
MAP4K5 LOC145678 HNRNPA3 EI24 ACKR4 TMF1 LAIR2 INF2 WNT7A STK38 KHDRBS3 ITCH INO80B NRP1 KRIT1 KCND3 FAM131B PRPF18 CNPPD1 TCF3 MIS18A RASL12 REEP4 NABP1 GYS1
PNP NPEPL1 IDH3G PREPL NTRK2 OGT COMMD8 TDRD3 GOLGA2 ID4 LONP2 RAD50 HTR3A DDB1 KCNA5 HAB1 ABCE1 PIP4K2A EIF3B MEIS3P1 ALOX5AP RREB1 PDE4DIP NPR2 FBXO24
ATP2B1 PTPN1 DDX31 TG ARHGAP33 SMYD3 INHBE DYRK2 NOP14-AS1 JPT2 ARMC6 GNL3L CNOT7 WASHC3 CCDC92 OR7A5 IGF1R PDGFRA IPPK TANC2 MAP3K3 ATP2B3 NFIB HUS1 IL12A
TBC1D9B LTBP3 PPP1CA SH3BP5 KIF22 TF ZBTB24 GGCX PTN ADCY9 POU4F2 JUN HIC2 PPFIBP2 COPS7B NEU2 LRP1B TCF12 MEAK7 TBX2 DPF2 WDR59 NBR1 PIP ATN1
AP2B1 CLDND1 PLA2G2E ALDH3A2 TMEM63A ATP11A PGAM1 NR3C1 LIG3 PSG1 IFT122 EN1 POU3F2 NR4A2 PPP2R5D ABCF2 CCND2 CYP1A2 KLHL22 DTX2

Down-regulated or lower (131):
ZNF451, GFER, BUB1, IQGAP1, CAPNS1, CD81, DUSP10, APBB2, RALA, ADCK2, CHMP2B, BSPRY, ETV5, BLNK, HNRNPH2, OARD1, DVL2, DDX19A, FOXG1, ASGR1, BECN1, BABAM2, CLN3, CGREF1, EP400,
ARIH2, QTMAN, NNT, GATA3, NUSAP1, NUP93, ANKRD12, CALM1, RAD54L2, HROB, POLD4, ATG13, EP300, RPL39L, RPS6KA1, HTATSF1, IPO13, PLOD3, EFCAB14, CRK, CASKIN2, DNAJC1, EPX, CLTA, MSH6,
C2CD2, DNAJA3, STAT5B, C1orf159, CRYZ, WIPF2, CENPC, ATP6V1E1, EML3, AKR1C1, HLTF, CARMIL1, BNC2, ADAMTS2, GPR161, DERA, ALDH3B1, CCNF, CDC14A, COPB2, CCL5, DIAPH1, ICAM3, ATRN, ANKRD36BP2,
SPAG7, NGRN, DENR, ATP2C1, ARF1, B3GALT1, TRAPPC6A, PUM2, IFNA2, HLF, SQOR, FKBP4, LINC01558, GPRC5B, GABRA4, XPNPEP3, CADM4, ELF5, AGK, F11R, CNOT4, DHRS7B, UTP25, DSG2, BATF,
FGF18, VPS28, ATP5MG, RAB21, CRB1, CHD9, DEGS1, C6orf62, FOXO4, MYDGF, DAXX, DNAJC4, ABCG1, CCDC33, CYP3A43, GNPDA1, TMEM230, DHRS2, FAM222B, BCAR3, CIZ1, CRISP3, CYB5A, BCAT2, ABHD2,
SHB, RUFY3, ALDOB, CA12, ARHGAP28, DNAJC12
